Organism: Homo sapiens
Source: Harmonizome dataset NIBR DRUG-seq U2OS MoA Box Gene Expression Profiles
Set type: drug perturbation
Association: gene-drug perturbation associations by differential expression of gene following drug perturbation
Measurement: gene expression by RNA-seq

Decreased expression (1):
SLC25A3

Gene list: AD-86-OB47_0.01uM
Dose=0.01uM, Icilin, TRPM8 agonist;Induction of Brown Adipose Tissue (BAT) thermogenesis;TRPA1 Agonists targeting TRPA1, TRPM8 (Novartis, 161930)
Link: https://pubchem.ncbi.nlm.nih.gov/compound/161930
